Organism: Rattus norvegicus
Source: Enrichr library DrugMatrix
Set type: genes differentially expressed in rat or human cells and tissues after a compound
Resource: https://ntp.niehs.nih.gov/drugmatrix/

Up-regulated or higher (332):
Abcc4, Acaa2, Acadm, Acat1, Acp2, Acsl4, Acsm2, Acta2, Adamts1, Adtrp, Agtrap, Akr1a1, Akr1b1, Aldh6a1, Anxa1, Apoe, Arf4, Arl6, Arl6ip5, Asns, Atf3, Atp5f1a, Atp5f1d, Atp5mc1, Atp5mc3,
Atp5pb, Atp5po, Atp6v0e2, Atp6v1h, Azi2, B3galnt1, Bdh2, Bkgd, Bri3, Btbd1, Btg2, Bzw1, C18h18orf32, C1qb, C1qbp, Canx, Cbr4, Ccl20, Ccl6, Cd48, Cd53, Cd63, Cdc42, Cdh1, Cggbp1,
Chchd4, Ciao2a, Cib1, Cideb, Clec4a3, Clu, Cnot8, Commd8, Comt, Copb1, Coprs, Cox14, Cox19, Cox7a2l, Cox7b, Csrp1, Cstb, Ctsl, Cwc27, Cxcl10, Cxcl11, Cxxc5, Cyb5a, Cyp2e1, Dcxr,
Decr1, Dnaja2, Dnpep, Dohh, Dram2, Dynll2, Echdc2, Eef1b2, Eif3g, Eif4a1, Eif5, Enpep, Epcam, Ephx1, Erlin1, Ethe1, Exosc5, Fah, Fbp1, Fcgr3a, Fkbp11, Fmo1, Fos, Fth1, G6pc1,
Gadd45a, Gamt, Gars1, Gdi2, Gemin6, Glyatl2, Gnpnat1, Gpx3, Grhpr, Grpel1, Gsta2, Gsta3, Gstp1, Gstt3, Gtf2h5, Hcfc1r1, Hibadh, Hmgn1, Hmgn3, Hmox1, Hprt1, Hspe1, Iah1, Idh3g, Igfbp5,
Igsf11, Ing4, Inmt, Itm2c, Itpa, Itprid2, Jagn1, Junb, Kat2b, Kctd1, Kdelr2, Kgd4, Krcc1, Kynu, Lamp1, Lamp2, Lamtor2, Lhpp, LOC302085, LOC494529, Lyplal1, Lyz2, Magt1, Manf, Mdh2,
Med20, Micos10, Mpc1, Mpst, Mrpl11, Mrpl16, Mrpl17, Mrpl43, Mrpl53, Mrps23, Mrps30, Mrps35, Mrps7, Ms4a7, Mtarc2, Ndufa10l1, Ndufa5, Ndufaf8, Ndufb10, Ndufb8, Ninj1, Nit1, Nme2, Nme3, Nme4,
Nupr1, Oaf, Odc1, Oxa1l, P4hb, Pacc1, Papss2, Pbld1, Pcbp1, Pck2, Pdia3, Perp, Pex5, Pfdn1, Pgcka1, Pgk1, Pip4p2, Plpbp, Plpp5, Pnrc1, Pnrc2, Pold4, Polg2, Ppp2r1b, Prdx1,
Prodh1, Prodh2, Psma1, Psma4, Psma6, Psph, Ptcd3, Pttg1ip, Pxmp2, Pxmp4, Pyroxd2, Rab29, Rab5if, Rack1, Ranbp1, Rarres2, Rbis, Rbm3, Ren, Retsat, RGD1561181, RGD1564906, Rhoc, Rida, Rnase4,
Rnf181, Rnf5, Rpl10, Rpl10a, Rpl12, Rpl21, Rpl23, Rpl6, Rps10, Rps11, Rps17, Rps19, Rps20, Rps3a, Rps6, Rps8, Rpsa, Rtl8a, S100a4, Samm50, Sar1b, Sccpdh, Sdf2l1, Sec11a, Sec11c,
Sec22b, Selenof, Selenoh, Selenop, Serf2, Serp1, Sh3tc2, Shb, Slc22a18, Slc22a5, Slc25a45, Slc30a9, Slc34a2, Slc37a4, Slc66a2, Slc7a7, Slc7a9, Smim14, Smim7, Snrpb, Snrpel1, Snx5, Spcs3, Spp1, Ssr2,
Ssr3, St3gal6, Stat3, Sub1, Sult1c2a, Tagln2, Tbca, Tcp1, Tfam, Tgm2, Thada, Thap12, Timm10, Timm23, Tmbim6, Tmed10, Tmed2, Tmed7, Tmed9, Tmem134, Tmem141, Tmem14c, Tmem205, Tmem252, Tmlhe,
Tnfrsf12a, Tnfsf13, Tns1, Tomm22, Tpt1, Tram1, Trir, Tsc22d1, Tsen34, Tspan8, Tubb4b, Txn1, Txndc12, Tyrobp, Uba2, Ubl3, Ubxn6, Uhrf2, Upb1, Uqcrc2, Vmp1, Vps29, Washc3, Wdr18, Wdr77,
Xylb, Yipf1, Yipf5, Zdhhc20, Zfp36, Zfp36l1, Zfp598

Down-regulated or lower (268):
Snx3, Tardbp, Raly, Slc7a12, Srsf5, Pccb, Acss2, Ubr4, Ccn2, Khk, Slc25a4, Klf9, Stx7, Swi5, C17h6orf62-ps1, Hbs1l, Atp1b1, Slc38a2, Ppp1r1a, Fam120a, Ppp1cb, Immt, Zfx, Rdh16, Umod,
Slc2a5, Smagp, Ubqln4, RT1-Da, Banf1, Glul, Ces1c, Hexa, Mgll, Chd1l, Msrb1, Npm1, Cnn3, Ankib1, Pah, Slc22a2, Pck1, Wbp2, Cryab, Dmgdh, Ehhadh, Lgals3bp, Cycs, Adora3, Rraga,
Tmem126a, Pawr, Rmnd5a, Ezr, Wls, Zfp36l2, Egln1, Slc6a18, Anpep, Gnb1, Irf2bpl, Mrpl18, Calm3, Adss2, Col4a1, H1f0, Ube2b, Anxa5, Col4a5, Slco1a8, Prpf39, LOC690109, Atp6v1a, Ywhah, Slc3a1,
Mesd, Atrnl1, Sesn1, Adi1, Ppp2ca, Slc25a25, Pts, C20h6orf136, Prss8, Akr7a3, Timm8a1, Cisd1, Uap1l1, Egf, Cth, Dpp7, Tacr1, Fbxo9, Ivns1abp, Ephx2, Ldhd, Lactb2, Slc39a8, Tceal9, Cxcl12,
Sumo3, Ldhal1, Aadat, Apoo, Tmem150a, Gabarap, Csad, Hacl1, Gc, Pecr, Txnip, Furin, Hpn, Sdhd, UGT1A6, Cmbl, Rapgef5, Wsb2, Ldha, Adh1c, Pdk4, Fahd1, Ctdsp1, Col6a3, Rab24,
Rbm39, Mif, Oplah, Id3, Hand1, Hmga2, Nptxr, Vdac3, Ccni, Atp6ap2, Cdk11bl1, Nnt, Macrod1, Dlc1, Nrep, Cisd3, Atp6v1c2, Rab11a, Plbd2, Sert1, LOC103690178, Fbln5, Tmem50b, Alas2, Wnk1,
Snx6, Agxt2, Popdc2, Uqcrh, Urgcp, Pacsin2, Rrp7a, Dhrs3, Sypl1, Dhrs11, Pgap6, Defb1, Ddx54, Ugdh, Slc35b3, Acsl3, Rbp1, Baat, Clk2, Calb1, Serping1, Klf15, Cox5a, Eci3, Fahd2a,
Mpp1, Etnk1, Srrm2, Ikzf5, Smad5, Manba, Tmem39b, Osgin1, Kiaa1191, Gucy1b2, Snw1, Dusp7, Dpp4, Cltrn, Sparc, Prph, Mag, Nr1h4, Proc, Mrpl28, Folr1, Rfk, Rin2, Fhl1, Sod1,
Psat1, Nlgn2, Puf60, Ldhb, Gclc, Ndufb11, Abhd14b, Apcs, Sdhb, Src, Pth2r, Slco1a1, Lrpap1, Ipmk, Eif2b4, Tmem9b, Ifit2, Hnmt, Nudt4, Clp1, Rnpep, Cd74, Lrp2, Ahcy, Cpt1a,
Ppfibp1, Glod5, Papss1, Sptbn1, Tff3, Amfr, Fermt2, Anp32e, R3hcc1, Gatm, Parp16, Xpo1, Rab11fip5, Dao, Hao2, Arl15, Herpud1, Sdcbp, Tgoln2, Septin4, Atp5f1c, Etfb, Tsc22d3, Hadhb, Slc25a30,
Cul3, Thnsl2, Dek, Slc25a3, Ctsh, Hadh, Flna, Mbd3, Dync1i2, Spp2, Vps51, Sostdc1, Id2, Crym, Fxyd2, Hspa8, Fmo3, LOC100910973

Gene set: Cyclosporin A-70 mg/kg in Corn Oil-Rat-Kidney-5d
